Set: BF-27-HP68_0.1uM
Species: Homo sapiens
Database: Harmonizome dataset NIBR DRUG-seq U2OS MoA Box Gene Expression Profiles
Description: Dose=0.1uM, Argyrin A, Apoptosis Inducers;Proteasome Inhibitors;GFM1 inhibitor targeting GFM1 (Novartis, 11104823)
Link: https://pubchem.ncbi.nlm.nih.gov/compound/11104823
Set type: drug perturbation
Association: gene-drug perturbation associations by differential expression of gene following drug perturbation
Measurement: gene expression by RNA-seq

Increased expression (3):
DAD1, MYL2, MTHFD1

Decreased expression (7):
- BIRC5 (baculoviral IAP repeat containing 5)
- PGK1 (phosphoglycerate kinase 1)
- RRM2 (ribonucleotide reductase regulatory subunit M2)
- SNRNP27 (small nuclear ribonucleoprotein U4/U6.U5 subunit 27)
- SMARCA5 (SNF2 related chromatin remodeling ATPase 5)
- JPT1 (Jupiter microtubule associated homolog 1)
- ELAVL1 (ELAV like RNA binding protein 1)
